# Rna-Deep Dy2J Lama2-Cmd Model GSE126416 2

Organism: Mus musculus
Source: Enrichr library RNAseq Automatic GEO Signatures Mouse
Set type: genes differentially expressed between conditions of a GEO RNA-seq study

Up-regulated or higher (250):
Mt3, Ctss, Mfap4, Sting1, Ric8a, Mmp11, Cdk5r1, Plekho1, Cyth4, Tnni1, Plekhh1, Cotl1, Tuba1c, Postn, Pdk3, Lman1l, Ctsl, Ube2l6, Cmtm7, Maged1, Palm3, Igf2, Fgf11, Zmynd15, Atp5if1,
Mymk, Rps12-ps9, Pdgfrl, Unc93b1, Ms4a7, Tmem176b, Arpp21, Ftl1, Map1a, Mdfi, Pmaip1, Gpsm2, Plp2, Zim1, Mymx, Gxylt2, Adam19, Chrna1, S100a13, Mob3a, Galk1, Pianp, Cd63, Ckap4, Col8a1,
Rpl41, Rnh1, Tnnt2, Csrp2, Prrx2, Qsox1, Hes6, Nhsl3, Mup11, Tyrobp, Myh3, Aif1l, Map1b, Serpina3m, Sat1, Ifi30, Nfkb2, Mgp, Dclk1, Sp7, Mapk7, Gpnmb, Lgmn, C1qc, Stom,
Ccl8, Erbb2, Tuba1a, Arfgap3, Csdc2, Bex1, Spsb2, Rassf7, Serpinb1a, IL1F9, Dbn1, Tuba1b, Anpep, Niban2, Gatm, Rhoc, Crtap, Lgals3, C1qa, H2-Ab1, Fzd2, Krt8, Hk1, Slc25a24, Lsp1,
Clec10a, Rcc2, Bgn, Mov10l1, Dbh, Tspo, Cyfip2, Uchl1, Ptms, Acta2, Loxl1, Osbpl3, Tnfrsf23, Ncam1, Serpina3n, Pfkp, Myog, Serpinb6a, Gpx1, Runx1, Jpt1, Cxcl16, Myh8, H2-Aa, Tmsb10,
Anxa1, Mmp14, Ifitm3, Anxa4, Sh3pxd2b, Ccdc141, Ppp2r5a, Coq8b, Gm3636, Lrrn1, Cd300a, Mfap2, Cyba, Dnase2a, Peg3, Sdc1, Atp2a2, Cldn2, Mest, Akr1b8, Nek6, Bst2, Sln, Crlf2, Celsr3,
Cd276, Fam171a2, Zdbf2, Col14a1, Tmem132a, C1qtnf3, Tmem119, Mmp3, Cd52, Rhog, Sox11, Fcer1g, Gprc5b, Gm3667, Mfap5, Fscn1, Arap1, Cgref1, Baiap2l1, Cdkn1a, Cd74, Col3a1, H2-D1, Cd4, Cd72,
Mxra8, H2-DMb1, Rpl3, Ephb3, Ninl, Disp2, Sirpa, Casq2, Col16a1, Lcn2, Hspa2, Myl6b, Laptm5, Ppfia4, Apoe, Maged2, Cdkn1c, Mvp, C1qb, Tnnt1, Prune2, Anxa2, Icam1, Lbh, Myl4,
Bcam, Emb, Limd2, Nab2, Ctxn3, Fcgr3, Tubb6, Col1a1, Shisal1, Pcbd1, Pkp1, Tdrd9, S100a6, Saa3, Mpeg1, Tcaf1, Ahnak2, Cdkn2a, Slc4a3, Trim47, E2f2, Pygo2, Slc38a1, Lyz2, Ctsk,
Eno1, Armh4, St6galnac4, Ppia, Ttc9, Cd68, Mpp1, Lmna, Ctsz, Galnt5, Tceal3, Pld3, Cstb, 2310022B05Rik, Kcnn3, Dok1, Metrnl, Orai2, Iffo1, Col5a2, Tubb5, Lgals1, Thbs3, Cilp, H2-Eb1

Down-regulated or lower (250):
Abca8b, Abcb4, Abcc4, Abcd2, Abcd3, Acacb, Acad11, Acsl3, Actr3b, Adcy9, Adgrl1, Adhfe1, Adi1, Afdn, Akap1, Aldh5a1, Aldh6a1, Alpl, Amd1, Angpt1, Ank, Arfgef1, Arhgap20, Arhgap5, Arhgef9,
Asb18, Asb2, Asrgl1, Atcay, BC048679, BC052040, Bche, Bdh1, Blcap, Cacng7, Carnmt1, Cavin2, Ccdc85c, Ccnk, Cdh4, Cdnf, Celsr2, Cep68, Ces1d, Clec16a, Clip4, Cmbl, Cmss1, Cntfr, Cntnap2,
Col4a4, Cracd, Crim1, Crybg3, Cyp4f39, Dach2, Dagla, Dcun1d2, Dennd4b, Dglucy, Dhdh, Dlg1, Dmd, Dnajc21, Dnajc27, Dusp26, Dusp8, Dym, E2f6, Efcab6, Egflam, Ehhadh, Eif4ebp2, Epas1, Hlf, Ephx2,
Erdr1x, Esrrb, Esrrg, Fads6, Fbxl17, Fer1l6, Fgf1, Fgf6, Foxn3, Gdap1, Gid4, Gm14295, Gm14322, Gm14325, Gm14326, Gm14403, Gm14411, Gm14412, Gm14418, Gm14421, Gm2026, Gm4631, Gm5537, Gm8424, Gnao1,
Gpcpd1, Gsta4, Helt, Hipk2, Homer1, Homer2, Hook1, Hs3st5, Hsdl2, Hspa1l, Hsph1, Htra4, Ighm, Insr, Jak2, Jmy, Kcnb1, Kcnc4, Kcnn2, Klhl23, Kpna1, Kpna4, Lamc3, Ldhb, Lgalsl,
Lgr4, Lifr, Lrig1, Map2k6, Marchf6, Mims1, Mpdz, Mpped2, Mreg, Mrs2, Msrb3, Mstn, mt-Nd4l, Mtfr1, Myh2, Nadk2, Nampt, Nmnat1, Nnt, Nos1, Npr2, Nt5c1a, Opa1, Optn, Osbpl6,
Ostn, P2ry1, Padi2, Paqr9, Pcca, Pcnx1, Pcp4l1, Pde4d, Pde7b, Pdk1, Pdp2, Pdpr, Pdzrn3, Pgcka1, Pgm2l1, Pitpnc1, Pla2g12a, Plaat1, Plaat3, Ppara, Ppargc1a, Ppip5k1, Ppp1r1a, Pptc7, Prkar2a,
Prxl2a, Ptprg, Pygo1, Qser1, Rasd2, Rasgrp3, Raver2, Rcan2, Retsat, Rev3l, Rgs5, Rhou, Rorc, RP23-218K15.5, RP23-389K5.5, Rps6ka2, Rrm2b, Satb1, Scn4a, Serpine2, Sfrp5, Sgcd, Shisa3, Slc15a5, Slc22a23,
Slc40a1, Slc41a3, Slc4a4, Slc7a2, Slco3a1, Snph, Sorbs2, Sorl1, Sos2, Suclg2, Tab2, Tbc1d16, Tbc1d4, Me1, Polk, Tex2, Tlcd4, Tmem170b, Tmem266, Tmem65, Tmem8b, Tmtc1, Tnks2, Ttll7, Tuba8,
Txlnb, Uaca, Ubr3, Ubxn2a, Ucp3, Usp24, Vegfa, Vps13a, Wfikkn2, Wnk2, Wnt5a, Wwp1, Xirp2, Xk, Xpr1, Ybx2, Zbtb18, Zdhhc5, Zfp652, Zfp654, Zfp965, Zfp970, Zfp971, Zfyve9

Study: GSE126416
